Gene set: CPC006 A375 6H-dorsomorphin dihydrochloride-10.0
Species: Homo sapiens
Database: Enrichr library LINCS L1000 Chem Pert
Set type: genes differentially expressed after treatment with a drug or compound
Resource: https://clue.io/

Up-regulated or higher (64):
ABCE1, ADH5, AGO2, ALPK1, AMPH, AP1S1, AP2S1, APOA1, APOE, ASB4, ATXN2L, BEX4, CALY, CCL25, CCR1, CHML, CHMP4A, CLCN4, CMPK1, COPS7B, CPNE6, CPOX, CTSZ, CYSLTR2, DCAF11,
DDB2, DIPK2B, DPF2, DYRK1B, EBF2, EDEM3, ELAC2, FOXN1, GABRA3, GAPDH, GTF2H2B, HCK, HLA-C, HUNK, HUS1, IDH3A, IGFBP1, INPP5B, ITCH, ITGA4, JPT2, KCND3, KDM6A, LEPR, LHCGR,
MAP3K7, NOP14-AS1, NOTCH1, NR0B1, NR2E3, OGFRL1, PGRMC1, PPP1CA, PREPL, PVR, RASGRF1, UBE2C, UBQLN2, VWA7

Down-regulated or lower (49):
RUVBL1, ASB1, HPRT1, FANCI, COMMD8, COL5A1, PHKG2, CLXN, CD86, SEC61A2, APP, HSPH1, CCNL2, ATP2C1, SESN1, EGFR, HS3ST1, PSME2, BBS4, HS6ST1, DHRS2, CAMSAP2, GPATCH3, IPO13, H2AC8,
TCF20, ZNF451, AGK, JMJD6, HROB, H6PD, AUH, ARF1, FAM13A, SCP2, POP4, CHIC2, AMBN, STAT5B, DMAC2L, GNAL, ESRRG, SPDL1, CPSF1, BIRC3, PKLR, DEGS1, CASP3, ADO
